Gene set: Ribosome U2Os Overexpressing Myc GSE59819 1
Species: Homo sapiens
Database: Enrichr library RNAseq Automatic GEO Signatures Human
Study: GSE59819
Set type: genes differentially expressed between conditions of a GEO RNA-seq study

Up-regulated or higher (250):
AADAT, ABCB1, AC098826.5, ACSL1, ACTN2, ADAMTS17, ADCYAP1R1, ADGRE2, ADPRHL1, AFG2B, AGXT2, ALDH18A1, ANKH, ANKRD13B, ANKRD42, ARC, ARHGAP22, ARMCX7P, ARRB1, ARRDC4, ASPNAT, ATAD3B, ATP1A3, BHLHA15, BMP2,
BMP6, BMS1P7, C2CD2L, CA8, CAMKV, CCDC181, CCND2, CCT6A2P, CDC25A, CERS1, CH507-42P11.8, CH507-9B2.1, CHAC1, CHRNA9, CIPC, CITED1, CLCN2, CNKSR3, COQ8A, CPLX2, CR2, CROCCP2, CRY2, CTD-2587H24.4, CTD-3138B18.4,
CTH, DDIT3, DDIT4, DDX10, DEAF1, DEPDC7, DHX37, DLGAP1, DNAJC12, DNAJC5G, DOCK4, EBF3, ECE2, EDNRA, EEF1E1-BLOC1S5, EFNA3, EGR1, ELL, ELMOD1, ENOX1, EPHA8, EPOP, ERN1, ERO1B, FABP5,
FAM117B, FAM27E3, FAM78B, FAM81A, FGF21, FKBP4, FOXC1, FOXF2, FOXO1, GABRA5, GALNT18, GAP43, GAREM2, GEMIN5, GFOD1, GPD1L, GPR3, GPRC5B, GRM5, H2AC7, HES6, HES7, HIC2, HK2, HPCAL1,
HSPA1A, HSPA1B, HSPA6, HSPBAP1, IFRD1, INSL4, IRF8, IRX6, KCNH4, KCNK2, KCNK5, KCTD12, KIF9, KLF15, KLHL18, KLHL21, LEF1, LINS1, LRP5L, LYAR, MAFK, MATK, MCOLN2, MEGF11, MFSD2A,
MIR9-1HG, MLF1, MMP13, MRPS30, MSANTD3-TMEFF1, MTURN, MXD1, MYC, MYCL, NHERF2, NMNAT2, NOC2L, NOP2, NOS2, NR0B1, NR4A3, NTRK2, OLIG2, PALD1, PCDH15, PCDHA14, PDCD11, PDE1B, PDE1C, PDK1,
PDZRN3, PER1, PER2, PES1, PHKA1, PITX1, PNP, PODXL2, POLR1B, POLR3A, PPARGC1B, PPM1J, PRKCD, PROSER2, PRR5, PWWP2B, RBM19, RELT, RGPD2, RGS16, RIPPLY2, RLIG1, RMND5A, RNF125, RP11-25D10.2,
RP11-586D19.1, RPA4, RRN3, RRP12, RRP15, RRP9, SCRT1, SDE2, SERINC5, SESN2, SFRP1, SIX2, SLC16A1, SLC19A2, SLC1A3, SLC22A1, SLC24A4, SLC25A19, SLC25A25, SLC25A26, SLC2A4, SLC35E4, SLC39A8, SLC3A2, SLC43A3,
SLC6A15, SLC7A2, SLC7A5, SLC9A7, SLCO4A1, SLCO5A1, SMG1P1, SMG1P3, SMG1P5, SNAPC4, SPHK1, ST3GAL1, SYBU, SYPL2, SYT13, SYT7, TAF4B, TAL1, TDRP, TIMM23B, TMEM158, TMEM64, TNFRSF8, TNN, TOP1MT,
TRIM9, TRMT44, TSPAN7, TXNIP, TYW1B, UNCX, USP36, UST, UTP23, VEGFA, WHRN, WNT10B, ZBTB49, ZDHHC23, ZNF256, ZNF296, ZNF343, ZNF485, ZNF550, ZNF57, ZNF583, ZNF584, ZNF667, ZNF778, ZNG1F

Down-regulated or lower (250):
ABCC3, ABHD4, ABLIM1, ACSS2, ADAMTS12, AGT, AHNAK, AHNAK2, AKR1C3, AL049829.1, ALDH3B1, ALDH6A1, AMPH, ANXA2, ANXA8, AP2A1, APH1B, APOBEC3B, APOBEC3F, APOL3, AQP1, ARL4C, ARMH1, ARSI, ASF1B,
ATL1, ATP2B4, ATP8A2, BCAM, BEND5, BNC2, BST2, BTBD2, C14orf132, C19orf33, C1QTNF12, C1QTNF2, C1QTNF6, C1RL, C1S, C21orf58, CADM3, CAPN1, CARD11, CARHSP1, CASQ1, CAT, CATSPER1, CAV1, CCDC80,
CCDC9B, CD180, CDC42EP5, CDKN2C, CENPI, CLDN4, CNPY4, COL16A1, COL5A1, CPE, CPNE2, CRAT, CSRP3, CTD-2207O23.3, CTF1, CTHRC1, CTNNBIP1, CTSB, CYS1, DDAH2, DEPP1, DKK3, DNAJC22, DPYSL2, DYSF,
EDN1, EDN2, EFEMP2, EGF, EHBP1L1, EHD2, EPHB6, EPS8L2, EVI5L, F8, FADS2, FAM114A1, FBXL7, FBXO2, FSTL1, GALNT15, GLIPR2, GM2A, GNAI2, GPNMB, GPR162, GSDMD, H1-0, HDAC6, HMGB2,
HOXC6, IDH1, IFI44, IFIT2, IGFBP6, IL17RC, ITGA3, ITGAX, JAK3, JUP, KANK2, KCNN4, KLHL5, KNOP1P5, KRABD2, LBH, LCN12, LCTL, LFNG, LGALS1, LIMS2, LOXL2, LOXL4, LPAR5, LRP10,
MACROH2A2, MAGED2, MAP1A, MATN2, MB, MMP24, MR1, MVP, MXD3, MXRA8, MYL6, MYLK, NAP1L3, NAV2, NDRG4, NEDD9, NEURL1B, NIPSNAP1, NLGN2, NPC2, NTM, NTN4, NUAK1, NYNRIN, OLFML3,
OPTN, ORAI3, PALM, PALM3, PAQR4, PARP10, PARP9, PDGFC, PDGFRB, PDZD2, PEG10, PLCB2, PLEKHA2, PLPP7, PLSCR4, PNMA2, POLD4, PRICKLE2, PRRT2, PTP4A3, PYROXD2, QPRT, RAB37, RASA4, RBP1,
RCAN3, RMI2, RNASE1, RP11-321E2.13, RSPO3, RTN1, RTN4R, S1PR3, SAMD14, SBK2, SCARA3, SDC3, SEMA6B, SERINC2, SERPING1, SERPINH1, SGCB, SGCE, SH3BGRL, SH3D19, SHFL, SLC44A2, SLC66A3, SMAD6, SMIM14,
SNCG, SPATA20, SPC24, SPEG, SPOCD1, SPP1, SQOR, SRR, SSC4D, SULT1A1, TCEAL2, TCF19, TCN2, TGFB1I1, THY1, TIAM2, TIMP2, TIPE1, TK1, TMEM255A, TMEM256, TMEM35B, TMEM37, TMEM8B, TMSB15A,
TMSB4X, TMT1A, TNFRSF14, TNS3, TP73, TPM1, TRIM48, TRIM49C, TRIM51BP, TRIM6, TSHZ3, TTYH3, TUBB3, UBBP4, UNC13D, VANGL2, VAT1L, VIM, VSIG10, XIRP1, ZDHHC12, ZFP36L1, ZNF185, ZNF467, ZSCAN31
